Organism: Homo sapiens
Source: Harmonizome dataset Tahoe Therapeutics Tahoe 100M Perturbation Atlas
Set type: drug perturbation
Association: gene-drug perturbation associations by differential expression of gene following drug perturbation
Measurement: gene expression by RNA-seq

Increased expression (100):
- NRXN3 (neurexin 3)
- CD44 (CD44 molecule (IN blood group))
- ITGA2 (integrin subunit alpha 2)
- SOD2 (superoxide dismutase 2)
- SEMA5A (semaphorin 5A)
- VEGFA (vascular endothelial growth factor A)
- FNDC3B (fibronectin type III domain containing 3B)
- ZBTB20 (zinc finger and BTB domain containing 20)
- KCNMA1 (potassium calcium-activated channel subfamily M alpha 1)
- KYNU (kynureninase)
- PRELID2 (PRELI domain containing 2)
- ERRFI1 (ERBB receptor feedback inhibitor 1)
- TGFBI (transforming growth factor beta induced)
- HMGA2 (high mobility group AT-hook 2)
- LRRFIP1 (LRR binding FLII interacting protein 1)
- FN1 (fibronectin 1)
- EGFR (epidermal growth factor receptor)
- EXT1 (exostosin glycosyltransferase 1)
- RABGEF1 (RAB guanine nucleotide exchange factor 1)
- BBS9 (Bardet-Biedl syndrome 9)
- TNS3 (tensin 3)
- MYH9 (myosin heavy chain 9)
- IMMP2L (inner mitochondrial membrane peptidase subunit 2)
- VEGFC (vascular endothelial growth factor C)
- ARB2A (ARB2 cotranscriptional regulator A)
- HDAC9 (histone deacetylase 9)
- FNIP1 (folliculin interacting protein 1)
- EXOC4 (exocyst complex component 4)
- MACF1 (microtubule actin crosslinking factor 1)
- ATXN1 (ataxin 1)
- ROBO1 (roundabout guidance receptor 1)
- EEF2 (eukaryotic translation elongation factor 2)
- DNAH11 (dynein axonemal heavy chain 11)
- PHLDA1 (pleckstrin homology like domain family A member 1)
- AUTS2 (activator of transcription and developmental regulator AUTS2)
- TFPI (tissue factor pathway inhibitor)
- GOLGB1 (golgin B1)
- VCL (vinculin)
- ZSWIM6 (zinc finger SWIM-type containing 6)
- ITPR1 (inositol 1,4,5-trisphosphate receptor type 1)
- SMYD3 (SET and MYND domain containing 3)
- HIVEP2 (HIVEP zinc finger 2)
- PDLIM5 (PDZ and LIM domain 5)
- IL6ST (interleukin 6 cytokine family signal transducer)
- NEDD4L (NEDD4 like E3 ubiquitin protein ligase)
- WNT5A (Wnt family member 5A)
- FHIT (fragile histidine triad diadenosine triphosphatase)
- HPCAL1 (hippocalcin like 1)
- CEMIP (cell migration inducing hyaluronidase 1)
- FAM20C (FAM20C golgi associated secretory pathway kinase)
- ZCCHC7 (zinc finger CCHC-type containing 7)
- COL6A3 (collagen type VI alpha 3 chain)
- SCFD1 (sec1 family domain containing 1)
- KPNA4 (karyopherin subunit alpha 4)
- EXOC6B (exocyst complex component 6B)
- JARID2 (jumonji and AT-rich interaction domain containing 2)
- FTH1 (ferritin heavy chain 1)
- RALGAPA2 (Ral GTPase activating protein catalytic subunit alpha 2)
- MBD5 (methyl-CpG binding domain protein 5)
- IQGAP1 (IQ motif containing GTPase activating protein 1)
- UBC (ubiquitin C)
- ARHGAP24 (Rho GTPase activating protein 24)
- HIP1 (huntingtin interacting protein 1)
- MSN (moesin)
- ZNF638 (zinc finger protein 638)
- DPYD (dihydropyrimidine dehydrogenase)
- SEC31A (SEC31 homolog A, COPII component)
- SETX (senataxin)
- MYO9A (myosin IXA)
- ZMIZ1 (zinc finger MIZ-type containing 1)
- FBXL7 (F-box and leucine rich repeat protein 7)
- SETBP1 (SET binding protein 1)
- MMP12 (matrix metallopeptidase 12)
- CALR (calreticulin)
- USO1 (USO1 vesicle transport factor)
- BRIP1 (BRCA1 interacting DNA helicase 1)
- ATRX (ATRX chromatin remodeler)
- PMEPA1 (prostate transmembrane protein, androgen induced 1)
- LPP (LIM domain containing preferred translocation partner in lipoma)
- DSCAM (DS cell adhesion molecule)
- ALK (ALK receptor tyrosine kinase)
- COL5A1 (collagen type V alpha 1 chain)
- SIPA1L1 (signal induced proliferation associated 1 like 1)
- FLNA (filamin A)
- LAMB1 (laminin subunit beta 1)
- ZKSCAN1 (zinc finger with KRAB and SCAN domains 1)
- MAP4K4 (mitogen-activated protein kinase kinase kinase kinase 4)
- MCL1 (MCL1 apoptosis regulator, BCL2 family member)
- BTBD9 (BTB domain containing 9)
- FNDC3A (fibronectin type III domain containing 3A)
- PIK3R3 (phosphoinositide-3-kinase regulatory subunit 3)
- UBE2D3 (ubiquitin conjugating enzyme E2 D3)
- ECE1 (endothelin converting enzyme 1)
- LUC7L2 (LUC7 like 2, pre-mRNA splicing factor)
- CDH13 (cadherin 13)
- LNPEP (leucyl and cystinyl aminopeptidase)
- ARIH1 (ariadne RBR E3 ubiquitin protein ligase 1)
- DLGAP4 (DLG associated protein 4)
- GRB10 (growth factor receptor bound protein 10)
- AKAP9 (A-kinase anchoring protein 9)

Decreased expression (100):
HSPA5, TMSB10, MT2A, SPARC, HSP90B1, IGFBP3, COL1A1, PTMA, COL1A2, ERO1A, GAPDH, FTL, MT1X, HLA-C, SCD, PRSS23, TENT5A, OGA, LOXL2, TOP2A, LMAN1, HLA-A, PDIA3, P4HA2, ELL2,
LOC112694756, SLC16A1, CALU, CAVIN1, RRBP1, HLA-B, DDIT4, EIF1, CYP1B1, MARCKS, NUCKS1, RLF, GARS1, PRRC1, UGCG, ITGB1, KMT2E, TPX2, HMGB2, ADM, RTN4, TFG, ANLN, F3, ARL6IP1,
TMEM158, S100A10, RBM39, RPLP1, RHEB, ZNF292, LOX, S100A9, SEPTIN7, HM13, CANX, COL5A2, ARF1, CD55, THY1, HMGB1, RPL34, SRGN, YBX3, TPM2, SRP54, GNAS, MAP1B, H3-3B, RPL28,
PDE4D, INHBA, PTN, HILPDA, P4HA1, VDAC1, MAP3K2, CXCL8, LGALS1, TNFRSF10B, NOP58, PTGES2, NALF1, TMEM41B, S100A6, RPL8, SAR1A, NAMPT, CD99, TAF1D, SDC4, MAP1LC3B, CAV1, ABL2, ACSL3

Gene list: 4EGI-1_SW 1088
4EGI-1 perturbation in SW 1088 cell line (Tahoe Therapeutics)
